Organism: Mus musculus
Source: Enrichr library RNAseq Automatic GEO Signatures Mouse
Set type: genes differentially expressed between conditions of a GEO RNA-seq study

Up-regulated or higher (250):
Txnrd1, Thbd, Itgb6, Mapk6, Mlkl, Nfil3, Samd5, Akap12, Yrdc, Abtb2, Il13ra1, Cebpd, Ptpn23, Msn, Slc20a1, Sec24d, Tm4sf1, Tsr1, Agfg1, Slc66a2, Aff2, Ceacam1, Rras2, Rbms1, Gnl3,
Birc3, Ca13, Eaf1, Nav3, Vat1, Folh1, Plaur, Ehd1, Nabp1, Mt2, F3, Gnl2, Cdkn1a, Pdlim7, Areg, Tnfsf18, Sgms2, Cldn3, Srxn1, Sprr2h, Sbno2, Spred3, Runx1, Maff, Lif,
Clic4, Ptk2b, Rhbdf2, Gcc1, Arid5a, Nrip3, Itprid2, Ptgs2, Rap2b, Polr3d, Tuba1a, Ctps1, Itga6, Smox, Ugcg, Lcn2, Mtcl1, Adgrl2, Krt8, Smurf1, Tcim, Phlda1, Sdc4, Ccn2, Gdf15,
Rin1, Exoc5, Fus, Zfp36, Lmna, Dusp10, Slc3a2, Rasip1, Hmga1, Adam8, Ctdp1, Zdhhc18, Clasp2, Dusp5, Arl4c, H6pd, Stk40, Sphk1, Eif4a1, Inhba, Cxcl3, Sack1g, Map2k4, Sdad1, Adamts1,
Socs3, Mob3a, Kctd10, Adnp2, Cd63, Cep170, Sat1, Mthfd1l, Tcerg1, Midn, Asns, Phc2, Klf6, Fosl2, Mapk4, Mall, Mast4, S100a10, Sprr2g, Vasp, Rdh10, Pxdc1, Inava, Ppp4r1, Fhl3,
Sprr2e, Rcan1, Pabpc4, Hbegf, Fermt2, Tgif1, Csrnp1, Bcl3, Irak3, Alpl, Pkp3, Plxna2, Riok3, Eif1a, Wee1, Pvr, Gprc5a, Fosl1, Zyx, Ipo7, 2200002D01Rik, Smad3, Itpripl2, Blcap, Rap1b,
Ptger4, Eif6, Adamts9, Cd93, Uchl3, Fkbp1a, Rbm3, Rnf149, Igf2bp2, Emp1, Swap70, Zfand2a, Appl1, Ralb, Trim15, Smim3, Sfn, Tmsb10, Ptpn12, Ier5, Clic1, Efhd2, Ccdc71l, Frmd4b, Slc35e4,
Hpcal4, Tpm4, Cldn4, Ttpal, Gab2, Stat3, Rab31, Nras, Efna5, Ptpn2, Tagln2, Itpkc, Zc3hav1, Il11, Slc25a24, Coro1c, Cdv3, Sema3f, Hnrnpdl, Fosb, Fmnl2, Cdc42ep4, Prag1, Cxcl16, Mapkapk2,
Gcnt2, Myc, Ccn1, Tuba1c, Vps37b, Map2k3, Zswim4, Dis3, Rtn4, Lrrc59, Pprc1, Spsb1, Ttc39b, Basp1, Ctsc, Sipa1l2, Tnfrsf1a, Osmr, Sema6d, Tpbg, Map3k14, Rnf125, Ppp1r14b, Zwint, Cldn1,
Slc19a3, Tinagl1, Rap1gds1, Rassf1, Rela, Gadd45a, Pabpc1, Oasl1, Plk2, Zfp593, Acmsd, Utp4, Reep3, Ifrd1, Ramp3, Rell1, Rps6ka3, Il24, Map4k4, Rhoc, Tead1, Hk2, Eif5, Taf1d, Mdfi

Down-regulated or lower (250):
Arhgef38 Thap2 Pts Taf6 Gmcl1 Dstyk Ppm1l Fanca Slc27a1 Ppm1d Cyp1a1 Fam53b Pik3r3 Slc16a7 Cyp39a1 Tert Adcy6 Tmem52b Rnf186 Pou3f3 Bsnd Atp6v1b1 Mtr Ncapd3 Mypop
Pigq Scnn1g Xpc Tmem117 Gprc5b Hepacam2 Trim2 Ptov1 CYHR1 Dixdc1 Rfx3 Eml6 Lurap1 Ints6l Smim5 Oat Erln Ndrg3 Cavin2 Zbtb5 Nupr1 Cdkn1b Smtnl2 Zfp251 Sowaha
Acyp1 Fam149a Veph1 Zfp60 Ganc Gprin3 Dnal1 Prdm16 Cby1 Phf6 P2ry14 Arhgap24 Evi5l Dmxl1 C2cd3 Amigo1 Mkks Dock8 Abr Wdr19 Napepld Tbck Pomgnt1 Tbc1d32 Calcoco1
Dcaf11 Mon1a Fam20c Tfdp2 Apela Efhd1 Ranbp3l Smim11 Cyp7b1 Isoc1 Kcnj1 Mpped2 Zc2hc1c Atp2b2 Cpsf4l Ift80 Lhx1 Sesn3 Klkb1 Abca2 Ptch1 Rogdi Dzip3 Vps33a BC021891
Olfm1 Rmdn3 Klhdc7a Ccdc92 Racgap1 Tmie Mpnd Plekha1 Cyp2u1 Atp6v1c2 Tfcp2l1 Cdo1 Mppe1 Exph5 Cul7 Dact2 Ift46 Capn10 Nicn1 Hsd11b2 Smim1 Mphosph9 Fam171a2 Fam117a Zfp629
Fam234b Nudt22 Mok Fbf1 Bltp3a Lcmt1 Mavs Ipcef1 Tmem94 Tnn Hdac11 Rab3a Bivm Zdhhc1 Top3b Slc7a4 Pop5 Cep68 Stard8 Ss18l1 Cxxc1 Gstt3 Tep1 Ninl Frem2
Cep97 Nipal3 Esrrg Wscd2 Zfp606 Bag4 Exoc3l4 Tmem141 Rhobtb2 Ago1 Fbxo9 Mier3 Tmprss2 Rbl2 Rufy1 Tmem50b Rilpl2 Gtf3c1 Zfp454 Sh3gl2 Rilpl1 Dnm3 Itpr2 Strip2 Cdkl1
Dcun1d2 Sox6 Wdr13 Ppm1k Rabep2 Fam114a2 Wdr6 Acot3 Usp21 Ssbp3 Pcyox1 Pfkm Gpr162 Fgf11 Tbc1d16 Abhd8 Col4a5 Atp6v0e Mitf Ccdc198 Ptger1 Hoxd8 Nudt4 Fzd7 Kcnj10
Ift140 Arhgef18 Dnajc18 Cdon Neurl1b Mxd4 Gm14403 Mmgt2 Irs1 Btbd2 Rhbdl3 Hoxd9 Pcmtd1 Vmac Ppip5k1 Slc25a35 Senp8 Tbccd1 Tanc1 Gal3st1 Ntn4 Sox12 Stxbp4 Cbx7 Ehmt2
Tbc1d5 Atm Oxgr1 4930550C14Rik Atp13a2 Zfp2 Plekhd1 Tlcd1 Dzip1l Ypel5 Flrt1 Ophn1 Fbh1 Ogt Crebl2 Ppp6r2 Cab39l Lrch4 Zfp324 Rapsn Megf9 Slc25a12 Zfp493 Avpr2 Pcmtd2

Gene set: Cell-Specific Image-Guided Transcriptomics Ischemic GSE133184 1
Study: GSE133184
